# CPC005 A375 6H-tianeptine-10.0

Organism: Homo sapiens
Source: Enrichr library LINCS L1000 Chem Pert
Set type: genes differentially expressed after treatment with a drug or compound
Resource: https://clue.io/

Up-regulated or higher (58):
INTS9, LMX1B, TALDO1, INO80B, TCTN3, PGGT1B, DCSTAMP, TANC2, ECEL1, TAPBPL, APOOL, AGL, CD4, ALDH3A2, FAM131B, BAX, MLEC, IGHM, KCND3, PTMA, AHCYL2, ITGB1BP1, ALOX5AP, ITGA4, TBC1D1,
IFI44L, NCR1, WWC2, HUNK, COPS8, NR0B1, COPS7B, PPP1R14B, LDLRAP1, EXOSC4, KDM3A, BABAM2, LAMC3, RPS6KB1, HUS1, RTN3, RNMT, ATP6V0C, PGAM1, NR0B2, ABI2, CDK10, CHAC1, SFRP1, ADCY9,
KERA, POLR2I, NEU2, OR7A5, CERK, HTR3A, CYP2E1, DNMT1

Down-regulated or lower (19):
- ARHGAP33 (Rho GTPase activating protein 33)
- CEP83 (centrosomal protein 83)
- NTRK2 (neurotrophic receptor tyrosine kinase 2)
- NMT1 (N-myristoyltransferase 1)
- ADRB2 (adrenoceptor beta 2)
- BATF (basic leucine zipper ATF-like transcription factor)
- CCDC40 (coiled-coil domain 40 molecular ruler complex subunit)
- APIP (APAF1 interacting protein)
- NFIL3 (nuclear factor, interleukin 3 regulated)
- SLC1A4 (solute carrier family 1 member 4)
- ARIH2 (ariadne RBR E3 ubiquitin protein ligase 2)
- CCDC25 (coiled-coil domain containing 25)
- KYAT3 (kynurenine aminotransferase 3)
- AP1M2 (adaptor related protein complex 1 subunit mu 2)
- EIF5A (eukaryotic translation initiation factor 5A)
- CCDC33 (coiled-coil domain containing 33)
- FBXL6 (F-box and leucine rich repeat protein 6)
- MAMLD1 (mastermind like domain containing 1)
- HADHA (hydroxyacyl-CoA dehydrogenase trifunctional multienzyme complex subunit alpha)
